Gene list: 2-Cl-IB-MECA
Species: Homo sapiens
Database: Enrichr library Proteomics Drug Atlas 2023
Set type: proteins whose abundance changes after treatment with a compound
Resource: https://www.nature.com/articles/s41587-022-01539-0

Up-regulated or higher (148):
- TANK (TRAF family member associated NFKB activator)
- IFIT3 (interferon induced protein with tetratricopeptide repeats 3)
- CHST3 (carbohydrate sulfotransferase 3)
- MIF (macrophage migration inhibitory factor)
- ALG5 (ALG5 dolichyl-phosphate beta-glucosyltransferase)
- BORCS5 (BLOC-1 related complex subunit 5)
- ARG2 (arginase 2)
- ECM1 (extracellular matrix protein 1)
- DAP (death associated protein)
- POLR2M (RNA polymerase II subunit M)
- VGF (VGF nerve growth factor inducible)
- IFIT1 (interferon induced protein with tetratricopeptide repeats 1)
- ALDH3B1 (aldehyde dehydrogenase 3 family member B1)
- RAET1G (retinoic acid early transcript 1G)
- PRG4 (proteoglycan 4)
- GAPDH (glyceraldehyde-3-phosphate dehydrogenase)
- TMSB10 (thymosin beta 10)
- AKR1C3 (aldo-keto reductase family 1 member C3)
- RPS7 (ribosomal protein S7)
- TTN (titin)
- RBM48 (RNA binding motif protein 48)
- COL7A1 (collagen type VII alpha 1 chain)
- PLEKHB2 (pleckstrin homology domain containing B2)
- SLC44A2 (solute carrier family 44 member 2 (CTL2 blood group))
- TRIAP1 (TP53 regulated inhibitor of apoptosis 1)
- MT1F (metallothionein 1F)
- PLEKHA2 (pleckstrin homology domain containing A2)
- MED8 (mediator complex subunit 8)
- DDAH2 (DDAH family member 2, ADMA-independent)
- TPM3 (tropomyosin 3)
- IFT22 (intraflagellar transport 22)
- STYX (serine/threonine/tyrosine interacting protein)
- S100PBP (S100P binding protein)
- TTLL4 (tubulin tyrosine ligase like 4)
- H2AZ1 (H2A.Z variant histone 1)
- HACD1 (3-hydroxyacyl-CoA dehydratase 1)
- LSM10 (LSM10, U7 small nuclear RNA associated)
- ZNF226 (zinc finger protein 226)
- NUCB2 (nucleobindin 2)
- TUFT1 (tuftelin 1)
- PSAP (prosaposin)
- SLC27A3 (solute carrier family 27 member 3)
- PLD6 (phospholipase D family member 6)
- MCL1 (MCL1 apoptosis regulator, BCL2 family member)
- PAFAH1B2 (platelet activating factor acetylhydrolase 1b catalytic subunit 2)
- OASL (2'-5'-oligoadenylate synthetase like)
- ZNF823 (zinc finger protein 823)
- NUCB1 (nucleobindin 1)
- LAMA3 (laminin subunit alpha 3)
- C1QTNF3 (C1q and TNF related 3)
- TRIM39 (tripartite motif containing 39)
- HIVEP1 (HIVEP zinc finger 1)
- TNNC2 (troponin C2, fast skeletal type)
- FAM117A (family with sequence similarity 117 member A)
- CNBP (CCHC-type zinc finger nucleic acid binding protein)
- SEMA3B (semaphorin 3B)
- SQSTM1 (sequestosome 1)
- BSDC1 (BSD domain containing 1)
- ALOXE3 (arachidonate epidermal lipoxygenase 3)
- LMCD1 (LIM and cysteine rich domains 1)
- KIF21B (kinesin family member 21B)
- ZNF566 (zinc finger protein 566)
- TECPR1 (tectonin beta-propeller repeat containing 1)
- ZNF341 (zinc finger protein 341)
- ZNF33A (zinc finger protein 33A)
- SHFL (shiftless antiviral inhibitor of ribosomal frameshifting)
- NPHP3 (nephrocystin 3)
- SASH1 (SAM and SH3 domain containing 1)
- BAIAP3 (BAI1 associated protein 3)
- FAM241B (family with sequence similarity 241 member B)
- DNAJB5 (DnaJ heat shock protein family (Hsp40) member B5)
- SIKE1 (suppressor of IKBKE 1)
- TBX3 (T-box transcription factor 3)
- ADIRF (adipogenesis regulatory factor)
- MPV17L2 (MPV17 mitochondrial inner membrane protein like 2)
- ANK2 (ankyrin 2)
- ABHD2 (abhydrolase domain containing 2, acylglycerol lipase)
- IL10RB (interleukin 10 receptor subunit beta)
- MAP3K1 (mitogen-activated protein kinase kinase kinase 1)
- BAHCC1 (BAH domain and coiled-coil containing 1)
- MAN1A1 (mannosidase alpha class 1A member 1)
- S100A6 (S100 calcium binding protein A6)
- COX4I1 (cytochrome c oxidase subunit 4I1)
- TPM4 (tropomyosin 4)
- PARD6A (par-6 family cell polarity regulator alpha)
- ZBED6 (zinc finger BED-type containing 6)
- NHP2 (NHP2 ribonucleoprotein)
- KCTD20 (potassium channel tetramerization domain containing 20)
- RABIF (RAB interacting factor)
- ENY2 (ENY2 transcription and export complex 2 subunit)
- PPCDC (phosphopantothenoylcysteine decarboxylase)
- DTWD2 (DTW motif tRNA-uridine aminocarboxypropyltransferase 2)
- GLRX (glutaredoxin)
- FAM110A (family with sequence similarity 110 member A)
- POF1B (POF1B actin binding protein)
- CLTB (clathrin light chain B)
- IFI30 (IFI30 lysosomal thiol reductase)
- PKHD1 (PKHD1 ciliary IPT domain containing fibrocystin/polyductin)
- CD58 (CD58 molecule)
- TCEA3 (transcription elongation factor A3)
- PMF1 (polyamine modulated factor 1)
- TMT1A (thiol methyltransferase 1A)
- RUSC1 (RUN and SH3 domain containing 1)
- PTGES (prostaglandin E synthase)
- RBX1 (ring-box 1)
- ANKRD13D (ankyrin repeat domain 13D)
- NR3C1 (nuclear receptor subfamily 3 group C member 1)
- SPHK2 (sphingosine kinase 2)
- HOXA10 (homeobox A10)
- FN1 (fibronectin 1)
- MPV17 (mitochondrial inner membrane protein MPV17)
- BORCS6 (BLOC-1 related complex subunit 6)
- EIF4G1 (eukaryotic translation initiation factor 4 gamma 1)
- TSPAN6 (tetraspanin 6)
- RAB37 (RAB37, member RAS oncogene family)
- LMLN (leishmanolysin like peptidase)
- TENT5A (terminal nucleotidyltransferase 5A)
- PFDN1 (prefoldin subunit 1)
- MYCBP (MYC binding protein)
- TDRD9 (tudor domain containing 9)
- GPRC5B (G protein-coupled receptor class C group 5 member B)
- CRELD1 (CRELD disulfide isomerase 1)
- TIMM8A (translocase of inner mitochondrial membrane 8A)
- TIMM13 (translocase of inner mitochondrial membrane 13)
- FGFBP1 (fibroblast growth factor binding protein 1)
- F8 (coagulation factor VIII)
- B3GNT3 (UDP-GlcNAc:betaGal beta-1,3-N-acetylglucosaminyltransferase 3)
- FOXRED2 (FAD dependent oxidoreductase domain containing 2)
- NAGA (alpha-N-acetylgalactosaminidase)
- NR4A1 (nuclear receptor subfamily 4 group A member 1)
- TATDN2 (TatD DNase domain containing 2)
- CYB5D2 (cytochrome b5 domain containing 2)
- CBY1 (chibby 1, beta catenin antagonist)
- TACSTD2 (tumor associated calcium signal transducer 2)
- ATP5IF1 (ATP synthase inhibitory factor subunit 1)
- STMN2 (stathmin 2)
- PDE7A (phosphodiesterase 7A)
- FGFR2 (fibroblast growth factor receptor 2)
- COA4 (cytochrome c oxidase assembly factor 4 homolog)
- MFSD8 (major facilitator superfamily domain containing 8)
- CDKN1B (cyclin dependent kinase inhibitor 1B)
- CCDC110 (coiled-coil domain containing 110)
- PLEKHG6 (pleckstrin homology and RhoGEF domain containing G6)
- LMNA (lamin A/C)
- RPP25 (ribonuclease P/MRP subunit p25)
- PRDM4 (PR/SET domain 4)
- ZBTB4 (zinc finger and BTB domain containing 4)
- NENF (neudesin neurotrophic factor)

Down-regulated or lower (149):
- SGCE (sarcoglycan epsilon)
- KCNN4 (potassium calcium-activated channel subfamily N member 4)
- TSPAN9 (tetraspanin 9)
- CCAR2 (cell cycle and apoptosis regulator 2)
- DEPDC7 (DEP domain containing 7)
- F3 (coagulation factor III, tissue factor)
- ZBTB46 (zinc finger and BTB domain containing 46)
- TMEM161B (transmembrane protein 161B)
- RGS12 (regulator of G protein signaling 12)
- SLC9B2 (solute carrier family 9 member B2)
- BCAR3 (BCAR3 adaptor protein, NSP family member)
- AZIN1 (antizyme inhibitor 1)
- FAM219B (family with sequence similarity 219 member B)
- GHITM (growth hormone inducible transmembrane protein)
- VCAN (versican)
- PGS1 (phosphatidylglycerophosphate synthase 1)
- PHLDA2 (pleckstrin homology like domain family A member 2)
- SLC38A2 (solute carrier family 38 member 2)
- ITGA6 (integrin subunit alpha 6)
- CLCN5 (Cl-/H+ antiporter 5)
- SESN2 (sestrin 2)
- LANCL3 (LanC like family member 3)
- RNF4 (ring finger protein 4)
- MAP3K9 (mitogen-activated protein kinase kinase kinase 9)
- CCND3 (cyclin D3)
- CPA4 (carboxypeptidase A4)
- TIAM1 (TIAM Rac1 associated GEF 1)
- SRGAP3 (SLIT-ROBO Rho GTPase activating protein 3)
- NEB (nebulin)
- RCAN1 (regulator of calcineurin 1)
- RBM20 (RNA binding motif protein 20)
- BSN (bassoon presynaptic cytomatrix protein)
- BTBD10 (BTB domain containing 10)
- YAE1 (YAE1 maturation factor of ABCE1)
- HMGCR (3-hydroxy-3-methylglutaryl-CoA reductase)
- MSMO1 (methylsterol monooxygenase 1)
- CSNK1G2 (casein kinase 1 gamma 2)
- ZMYND19 (zinc finger MYND-type containing 19)
- FBXW2 (F-box and WD repeat domain containing 2)
- AXL (AXL receptor tyrosine kinase)
- DHRSX (dehydrogenase/reductase X-linked)
- FYN (FYN proto-oncogene, Src family tyrosine kinase)
- SEMA7A (semaphorin 7A (JohnMiltonHagen blood group))
- SYTL3 (synaptotagmin like 3)
- SOX13 (SRY-box transcription factor 13)
- ZNF35 (zinc finger protein 35)
- HMGCS1 (3-hydroxy-3-methylglutaryl-CoA synthase 1)
- TVP23C (trans-golgi network vesicle protein 23 homolog C)
- NRP1 (neuropilin 1)
- TGFB1 (transforming growth factor beta 1)
- SQLE (squalene epoxidase)
- IL13RA1 (interleukin 13 receptor subunit alpha 1)
- TXNDC16 (thioredoxin domain containing 16)
- DUSP6 (dual specificity phosphatase 6)
- SPRY4 (sprouty RTK signaling antagonist 4)
- CCDC9B (coiled-coil domain containing 9B)
- ARHGEF19 (Rho guanine nucleotide exchange factor 19)
- TOR3A (torsin family 3 member A)
- CCSER1 (coiled-coil serine rich protein 1)
- WSB2 (WD repeat and SOCS box containing 2)
- ZNF691 (zinc finger protein 691)
- SERGEF (secretion regulating guanine nucleotide exchange factor)
- SLX4 (SLX4 structure-specific endonuclease subunit)
- LIPH (lipase H)
- CD81 (CD81 molecule)
- TNNI3K (TNNI3 interacting kinase)
- YRDC (yrdC N6-threonylcarbamoyltransferase domain containing)
- MLPH (melanophilin)
- ST6GAL1 (ST6 beta-galactoside alpha-2,6-sialyltransferase 1)
- ZNF449 (zinc finger protein 449)
- TNS4 (tensin 4)
- ADAM19 (ADAM metallopeptidase domain 19)
- MTHFD2L (methylenetetrahydrofolate dehydrogenase (NADP+ dependent) 2 like)
- KLF10 (KLF transcription factor 10)
- SMOX (spermine oxidase)
- MICA (MHC class I polypeptide-related sequence A)
- PPTC7 (protein phosphatase targeting COQ7)
- ZDHHC23 (zDHHC palmitoyltransferase 23)
- PES1 (pescadillo ribosomal biogenesis factor 1)
- PIP (prolactin induced protein)
- ZNF551 (zinc finger protein 551)
- KLK6 (kallikrein related peptidase 6)
- SERPINE1 (serpin family E member 1)
- UNC5B (unc-5 netrin receptor B)
- ZNF451 (zinc finger protein 451)
- EGR1 (early growth response 1)
- DUSP4 (dual specificity phosphatase 4)
- PEX12 (peroxisomal biogenesis factor 12)
- ABHD17C (abhydrolase domain containing 17C, depalmitoylase)
- UBE2W (ubiquitin conjugating enzyme E2 W)
- PRPF40B (pre-mRNA processing factor 40B)
- COMMD3 (COMM domain containing 3)
- LRRFIP1 (LRR binding FLII interacting protein 1)
- RELT (RELT TNF receptor)
- TSPAN5 (tetraspanin 5)
- SH2B2 (SH2B adaptor protein 2)
- TBC1D2B (TBC1 domain family member 2B)
- AEN (apoptosis enhancing nuclease)
- ZBTB39 (zinc finger and BTB domain containing 39)
- CGRRF1 (cell growth regulator with ring finger domain 1)
- CR2 (complement C3d receptor 2)
- GNAZ (G protein subunit alpha z)
- STEAP1 (STEAP family member 1)
- NOVA1 (NOVA alternative splicing regulator 1)
- LSM11 (LSM11, U7 small nuclear RNA associated)
- SGSH (N-sulfoglucosamine sulfohydrolase)
- GLT8D2 (glycosyltransferase 8 domain containing 2)
- ZNF124 (zinc finger protein 124)
- TRPT1 (tRNA phosphotransferase 1)
- RNF145 (ring finger protein 145)
- HIPK3 (homeodomain interacting protein kinase 3)
- SLC38A12 (solute carrier family 38 member 12)
- AZI2 (5-azacytidine induced 2)
- KLK7 (kallikrein related peptidase 7)
- ANKH (ANKH inorganic pyrophosphate transport regulator)
- SBSN (suprabasin)
- SIRT2 (sirtuin 2)
- IDI1 (isopentenyl-diphosphate delta isomerase 1)
- PLEKHG1 (pleckstrin homology and RhoGEF domain containing G1)
- ALDOA (aldolase, fructose-bisphosphate A)
- PKMYT1 (protein kinase, membrane associated tyrosine/threonine 1)
- LDLR (low density lipoprotein receptor)
- ZNF320 (zinc finger protein 320)
- GAS6 (growth arrest specific 6)
- LRRC28 (leucine rich repeat containing 28)
- LYST (lysosomal trafficking regulator)
- ADCK1 (aarF domain containing kinase 1)
- UQCRB (ubiquinol-cytochrome c reductase binding protein)
- JUNB (JunB proto-oncogene, AP-1 transcription factor subunit)
- ZNF567 (zinc finger protein 567)
- ZNF92 (zinc finger protein 92)
- GREB1 (growth regulating estrogen receptor binding 1)
- ANO1 (anoctamin 1)
- NFATC2 (nuclear factor of activated T cells 2)
- WNT16 (Wnt family member 16)
- ZG16B (zymogen granule protein 16B)
- PFKFB4 (6-phosphofructo-2-kinase/fructose-2,6-biphosphatase 4)
- DCAF4 (DDB1 and CUL4 associated factor 4)
- SH3RF2 (SH3 domain containing ring finger 2)
- KCTD2 (potassium channel tetramerization domain containing 2)
- GRAMD1A (GRAM domain containing 1A)
- SMTN (smoothelin)
- FOSL1 (FOS like 1, AP-1 transcription factor subunit)
- ZNF707 (zinc finger protein 707)
- ZNF175 (zinc finger protein 175)
- TOX2 (TOX high mobility group box family member 2)
- FASTK (Fas activated serine/threonine kinase)
- RNASE4 (ribonuclease A family member 4)
- LRRC8B (leucine rich repeat containing 8 VRAC subunit B)
